# High-Resolution Genomic Links Etiology GSE103729 2

Organism: Homo sapiens
Source: Enrichr library RNAseq Automatic GEO Signatures Human
Set type: genes differentially expressed between conditions of a GEO RNA-seq study

Up-regulated or higher (250):
UBE3A, BTG2, ADM, NQO1, KMT2C, INSIG1, MAGEL2, LTBP1, ARSB, MT-CO2, DIAPH3, DLK1, MAST4, SPP1, SLC22A3, AGPAT4, THBS4, ASH1L, CUL2, USP22, TGFBI, TM4SF1, NUSAP1, MTRNR2L8, CCR6,
AAK1, TMEM131, DUSP10, BIRC6, CASTOR2, ABCC6P1, HJV, MT-ND4, CNKSR2, KIAA1549, CCN1, MT-ND5, AC010970.2, HES1, MTRNR2L12, MT-CO1, PHLDB1, GDF11, OLFML3, THBS1, MRGPRF, CDR1, ENPP1, APOC4-APOC2, CMIP,
PARD3, GPC6, S100A9, CREM, RBM23, MTRNR2L11, FAT4, TNFRSF21, DYRK1A, CREB3L2, DUSP1, MEST, FOXG1, LCAT, C3orf38, TMEM248, ATL3, SETD7, TULP4, KMT2A, KMT2D, DENND2A, EGR1, IGFBP2, SLC25A18,
ZNF532, IRGQ, GREB1, F5, GK, SEC24A, NRP1, NR3C1, ARHGAP1, LPIN1, PCNX1, SCARB1, HIPK2, KRT19, FN1, ANO6, PCNX4, H1-2, ITGA5, MGRN1, LOXL4, LNPEP, RNF10, TAT, ANKRD1,
ZMIZ1, GABRG1, VASN, TACC1, ANK2, NCOR1, ZNF275, CCDC69, HAMP, AP000769.1, MTCO1P12, VCAN, MT-ND6, DOCK8, SEC24B, PCDHGB5, SMPD4, HTRA3, TAB3, DUSP6, CREBBP, NETO2, MYO5A, CICP14, RGS3,
ZDHHC9, H4C9, ALKBH5, MICAL3, KIRREL1, GDF15, UTRN, NAV2, PRTG, IGDCC3, HSD11B2, HEG1, DUSP8, TFR2, S1PR3, PCDH17, TRIB1, RASD1, SLC6A19, WNK1, AFF3, CDK14, A2M, LIPG, NR4A2,
IGF2, SH3TC1, SYT11, MIDEAS, SEC24D, DOCK4, CYP26B1, KLF6, NF1, PBX1, POMK, WFS1, CDC27P3, PFDN1, HSPB8, VPS13B, NDST1, FAM53C, SCAMP4, AMH, AQP3, FGF19, NFAT5, ANXA5, MTRNR2L10,
PRRC2C, SP1, CDH6, MATN3, MTRNR2L6, UVSSA, LMTK2, HSPA4L, TPH2, LDLR, S100A16, RAP1GAP2, NPTX2, BCL9L, NAV3, MT-CO3, COTL1, AC009299.4, MTRNR2L1, UBN2, ZYX, PDE4D, TSPAN14, RERE, SULT1C4,
ONECUT1, MYCBP2, CD38, MBTPS2, CBX5, TNFRSF10D, PTPRM, SVIP, INTU, APOB, CLASP1, ATP2B2, SH3KBP1, SFT2D2, RASSF3, TIMP1, FZD4, CSRP1, HCFC1, SHC1, ENTPD4, PGR, JUN, ADAMTS12, JADE1,
ACSL3, FAM171A1, DMTN, ATP7B, CCN2, SNTB2, KLF11, IER3, SERPIND1, CDIP1, SOX4, SHANK2, SLC39A9, NPC1L1, SLC22A9, CREB5, MKRN3, TNFRSF12A, SPRY1, ATXN1, SLC9D1, NTS, TP53INP1, PRDX4, SREBF1

Down-regulated or lower (250):
ACADVL, ACY1, AGR2, AK2, AKAP17A, ANO1, ARHGAP27, ARL4C, ARRDC1, ASRGL1, ATG3, ATP5IF1, ATPAF1, AVPR1A, BAX, BIN1, BLVRB, BRINP3, C1orf115, C2orf72, CALML4, CASP6, CAV2, CBX2, CCDC51,
CD63, CD81, CDC42BPB, CDH1, CDH17, CDK9, CDX2, CEBPD, CERK, CES1, CHMP2A, CHMP4B, CHRM3, CISD3, CKB, CMAS, COL14A1, COL2A1, CORO2A, CPE, CPVL, CST3, CUBN, CXCL5, CYP27A1,
DAB1, DACT2, DCBLD1, DDC, DHRS11, DNAJC8, DNPH1, DNTTIP1, DPP4, DSG2, DTX4, EDC3, EEIG1, EFEMP1, EHHADH, ENDOD1, ENOSF1, EPB41L1, EPCAM, ESRP1, ETNK2, F2R, F2RL1, FABP1, FAM162B,
FAM89A, FERMT1, FJX1, FKBP11, FLOT2, FMO5, FOLH1, FOXQ1, FRA10AC1, FSAF1, FZD7, GCAT, GCNT1, GDA, GIPC1, GLRX5, GLYATL1, GNPAT, GOLM1, GPAT3, GUCY2C, HDAC1, HDDC2, HEPACAM2, HEPH,
HMCES, HSP90AB2P, IFT54, IGSF9, IHH, IL18, ILRUN, IMPA2, JCAD, JOSD1, KDM1A, KIAA2013, KIF7, KLC4, KLF5, LAD1, LDLRAD3, LIMK2, LPAR3, MACROH2A2, MAGEB2, MALRD1, MAP7, MARVELD1, MLLT3,
MRPL41, MTMR14, MTND4P12, MTRNR2L4, MTX2, MXRA8, MYL12A, MYO1A, MYO5B, NCK1, NDRG1, NDUFA8, NDUFS2, NELFB, NEO1, NIBAN2, NIPSNAP2, NPDC1, NPW, NSMF, NUDT16, NUDT16L2P, OAS3, OSBPL1A, PACSIN3,
PALM3, PAPSS2, PFDN2, PFN2, PGAP4, PHF23, PHYHIPL, PIP4P1, PIP5K1B, PITPNM1, PKIB, PLA2G4A, PLBD1, PLTP, PMPCA, PNRC2, POLD1, POPDC3, PPIG, PPP1R14A, PPP1R21, PRDM1, PRMT2IP, PROS1, PRR5L,
PTGR1, RAB31, RALBP1, RAMP1, RARB, RBP1, REEP1, REEP6, RFX6, RING1, RP11-159J3.1, RP11-169K16.8, RP5-862P8.2, RPLP1, RPP25, RPS6KA1, SACK1B, SACK1H, SALL1, SDF2L1, SEMA3C, SERPINE2, SH3BP5L, SIAE, SLC18B1,
SLC1A1, SLC1A3, SLC27A2, SLC37A1, SLC44A3, SLC5A9, SLCO2B1, SNF8, SOAT2, SOX12, SPATA2L, SPHK1, SPIRE1, STAMBPL1, STK39, STX3, SVIL, TAX1BP1, TBC1D2B, TDP2, TF, TFF2, TIMP3, TINAG, TM4SF4,
TMEM203, TMEM250, TMEM45B, TMEM51, TPRG1L, TRAPPC3, TRIM14, TRIM32, TRIM44, TSPAN18, TSPAN3, TSPAN8, TTC22, TUBB3, UBE2M, UBE2Q1, UGT8, ULK3, USH1C, VAV3, YBX3, YY1, ZFP62, ZNF229, ZNF607

Study: GSE103729
